Organism: Homo sapiens
Source: Harmonizome dataset CMAP Signatures of Differentially Expressed Genes for Small Molecules
Set type: small molecule perturbation
Association: gene-small molecule associations by differential expression of gene following small molecule perturbation
Measurement: gene expression by microarray

Increased expression (100):
- ACSL3 (acyl-CoA synthetase long chain family member 3)
- ADRB2 (adrenoceptor beta 2)
- AHNAK2 (AHNAK nucleoprotein 2)
- AHR (aryl hydrocarbon receptor)
- AQP3 (aquaporin 3 (Gill blood group))
- ARG2 (arginase 2)
- ARL4D (ARF like GTPase 4D)
- BAIAP2 (BAR/IMD domain containing adaptor protein 2)
- BAMBI (BMP and activin membrane bound inhibitor)
- BCL6 (BCL6 transcription repressor)
- BLVRA (biliverdin reductase A)
- C2CD2L (C2CD2 like)
- CCN1 (cellular communication network factor 1)
- CCN2 (cellular communication network factor 2)
- CD55 (CD55 molecule (Cromer blood group))
- CDC42EP3 (CDC42 effector protein 3)
- CDKN1A (cyclin dependent kinase inhibitor 1A)
- CEP68 (centrosomal protein 68)
- CHST2 (carbohydrate sulfotransferase 2)
- CITED2 (Cbp/p300 interacting transactivator with ED-rich tail 2)
- CRISPLD2 (cysteine rich secretory protein LCCL domain containing 2)
- CRY1 (cryptochrome circadian regulator 1)
- CSNK1E (casein kinase 1 epsilon)
- CTH (cystathionine gamma-lyase)
- CXADR (CXADR cell adhesion molecule)
- DAAM1 (dishevelled associated activator of morphogenesis 1)
- DENND3 (DENN domain containing 3)
- DGCR11 (DiGeorge syndrome critical region gene 11)
- DHRS2 (dehydrogenase/reductase 2)
- DNAJC12 (DnaJ heat shock protein family (Hsp40) member C12)
- DUSP1 (dual specificity phosphatase 1)
- DUSP10 (dual specificity phosphatase 10)
- DUSP5 (dual specificity phosphatase 5)
- DYRK3 (dual specificity tyrosine phosphorylation regulated kinase 3)
- EFNB2 (ephrin B2)
- EGR2 (early growth response 2)
- ELF3 (E74 like ETS transcription factor 3)
- EMP1 (epithelial membrane protein 1)
- EVI5 (ecotropic viral integration site 5)
- F2R (coagulation factor II thrombin receptor)
- FABP4 (fatty acid binding protein 4)
- FBXO3 (F-box protein 3)
- FLRT3 (fibronectin leucine rich transmembrane protein 3)
- GLRX (glutaredoxin)
- GTF2B (general transcription factor IIB)
- GUCY1B1 (guanylate cyclase 1 soluble subunit beta 1)
- H1-0 (H1.0 linker histone)
- H1-10 (H1.10 linker histone)
- H2AC11 (H2A clustered histone 11)
- HEY1 (hes related family bHLH transcription factor with YRPW motif 1)
- HMGCS1 (3-hydroxy-3-methylglutaryl-CoA synthase 1)
- HSPA1A (heat shock protein family A (Hsp70) member 1A)
- ID2 (inhibitor of DNA binding 2)
- IL11 (interleukin 11)
- INSIG1 (insulin induced gene 1)
- IRF6 (interferon regulatory factor 6)
- IRS2 (insulin receptor substrate 2)
- KDM4B (lysine demethylase 4B)
- KIF5C (kinesin family member 5C)
- KLF5 (KLF transcription factor 5)
- LMCD1 (LIM and cysteine rich domains 1)
- LPIN1 (lipin 1)
- LYST (lysosomal trafficking regulator)
- MAP2K3 (mitogen-activated protein kinase kinase 3)
- MBNL2 (muscleblind like splicing regulator 2)
- MICA (MHC class I polypeptide-related sequence A)
- MINDY3 (MINDY lysine 48 deubiquitinase 3)
- MLF1 (myeloid leukemia factor 1)
- MMP1 (matrix metallopeptidase 1)
- NEDD4L (NEDD4 like E3 ubiquitin protein ligase)
- NEDD9 (neural precursor cell expressed, developmentally down-regulated 9)
- NFIL3 (nuclear factor, interleukin 3 regulated)
- NTF3 (neurotrophin 3)
- PELI1 (pellino E3 ubiquitin protein ligase 1)
- PMAIP1 (phorbol-12-myristate-13-acetate-induced protein 1)
- PPM1B (protein phosphatase, Mg2+/Mn2+ dependent 1B)
- PTGER4 (prostaglandin E receptor 4)
- RAB11FIP1 (RAB11 family interacting protein 1)
- RETREG1 (reticulophagy regulator 1)
- RGL1 (ral guanine nucleotide dissociation stimulator like 1)
- RGS4 (regulator of G protein signaling 4)
- RHOB (ras homolog family member B)
- RMC1 (regulator of MON1-CCZ1)
- RNF24 (ring finger protein 24)
- SLC30A1 (solute carrier family 30 member 1)
- SNAPC1 (small nuclear RNA activating complex polypeptide 1)
- SNX1 (sorting nexin 1)
- SOD2 (superoxide dismutase 2)
- SQLE (squalene epoxidase)
- STC1 (stanniocalcin 1)
- TAGLN3 (transgelin 3)
- TAOK3 (TAO kinase 3)
- TBPL1 (TATA-box binding protein like 1)
- TGFBR3 (transforming growth factor beta receptor 3)
- TPST2 (tyrosylprotein sulfotransferase 2)
- TUBB2A (tubulin beta 2A class IIa)
- TUBB2B (tubulin beta 2B class IIb)
- TUFT1 (tuftelin 1)
- ZCCHC24 (zinc finger CCHC-type containing 24)
- ZNF277 (zinc finger protein 277)

Decreased expression (100):
- UNC50 (unc-50 inner nuclear membrane RNA binding protein)
- SPOP (speckle type BTB/POZ protein)
- ABT1 (activator of basal transcription 1)
- TRMT11 (tRNA methyltransferase 11)
- NLRX1 (NLR family member X1)
- TMEM168 (transmembrane protein 168)
- USP21 (ubiquitin specific peptidase 21)
- WDR74 (WD repeat domain 74)
- SLC4A2 (solute carrier family 4 member 2)
- FOXA1 (forkhead box A1)
- POLR3E (RNA polymerase III subunit E)
- RIN2 (Ras and Rab interactor 2)
- FOSL1 (FOS like 1, AP-1 transcription factor subunit)
- TACO1 (translational activator of cytochrome c oxidase I)
- BRIX1 (biogenesis of ribosomes BRX1)
- SCRN1 (secernin 1)
- SNUPN (snurportin 1)
- PPAN (peter pan homolog)
- ZNF175 (zinc finger protein 175)
- POGK (pogo transposable element derived with KRAB domain)
- TARS2 (threonyl-tRNA synthetase 2, mitochondrial)
- YWHAH (tyrosine 3-monooxygenase/tryptophan 5-monooxygenase activation protein eta)
- LINC00339 (long independently transcribed non-coding RNA 339)
- MEPCE (methylphosphate capping enzyme)
- ZNF532 (zinc finger protein 532)
- IL7R (interleukin 7 receptor)
- ADNP (activity dependent neuroprotector homeobox)
- VPS54 (VPS54 subunit of GARP complex)
- TNFRSF12A (TNF receptor superfamily member 12A)
- MACROH2A2 (macroH2A.2 histone)
- LRIF1 (ligand dependent nuclear receptor interacting factor 1)
- KEAP1 (kelch like ECH associated protein 1)
- YARS2 (tyrosyl-tRNA synthetase 2)
- MMACHC (metabolism of cobalamin associated C)
- NUAK1 (NUAK family kinase 1)
- HNRNPF (heterogeneous nuclear ribonucleoprotein F)
- IL6 (interleukin 6)
- GEMIN4 (gem nuclear organelle associated protein 4)
- AKAP8 (A-kinase anchoring protein 8)
- COIL (coilin)
- CLK2 (CDC like kinase 2)
- NMI (N-myc and STAT interactor)
- RBM23 (RNA binding motif protein 23)
- MTARC1 (mitochondrial amidoxime reducing component 1)
- PLAU (plasminogen activator, urokinase)
- LMNB1 (lamin B1)
- SRSF4 (serine and arginine rich splicing factor 4)
- ZC3H4 (zinc finger CCCH-type containing 4)
- MTIF2 (mitochondrial translational initiation factor 2)
- NUP62 (nucleoporin 62)
- TMEM185B (transmembrane protein 185B)
- RRN3 (RNA polymerase I transcription factor RRN3)
- HAS2 (hyaluronan synthase 2)
- LIF (LIF interleukin 6 family cytokine)
- CBR3 (carbonyl reductase 3)
- TTC4 (tetratricopeptide repeat domain 4)
- SINHCAF (SIN3-HDAC complex associated factor)
- ZCCHC8 (zinc finger CCHC-type containing 8)
- XBP1 (X-box binding protein 1)
- HMGA2 (high mobility group AT-hook 2)
- FJX1 (four-jointed box kinase 1)
- INHBB (inhibin subunit beta B)
- SMARCAL1 (SNF2 related chromatin remodeling annealing helicase 1)
- RNF220 (ring finger protein 220)
- ZC3H7A (zinc finger CCCH-type containing 7A)
- TSSC4 (tumor suppressing subtransferable candidate 4)
- EXOSC10 (exosome component 10)
- FST (follistatin)
- SMAGP (small cell adhesion glycoprotein)
- SCAF8 (SR-related CTD associated factor 8)
- PEF1 (penta-EF-hand domain containing 1)
- NCAPH (non-SMC condensin I complex subunit H)
- CAD (carbamoyl-phosphate synthetase 2, aspartate transcarbamylase, and dihydroorotase)
- ATF1 (activating transcription factor 1)
- CLCF1 (cardiotrophin like cytokine factor 1)
- SUV39H1 (SUV39H1 histone lysine methyltransferase)
- CTCF (CCCTC-binding factor)
- CUL1 (cullin 1)
- VEGFC (vascular endothelial growth factor C)
- SNRNP40 (small nuclear ribonucleoprotein U5 subunit 40)
- PTPN9 (protein tyrosine phosphatase non-receptor type 9)
- PEX12 (peroxisomal biogenesis factor 12)
- SCO2 (synthesis of cytochrome C oxidase 2)
- TRIM68 (tripartite motif containing 68)
- RAP1GAP2 (RAP1 GTPase activating protein 2)
- TRAPPC12 (trafficking protein particle complex subunit 12)
- ADORA2B (adenosine A2b receptor)
- BCL7A (BAF chromatin remodeling complex subunit BCL7A)
- RBM10 (RNA binding motif protein 10)
- RBM39 (RNA binding motif protein 39)
- BCAR3 (BCAR3 adaptor protein, NSP family member)
- FADD (Fas associated via death domain)
- MOCOS (molybdenum cofactor sulfurase)
- STXBP3 (syntaxin binding protein 3)
- C2CD5 (C2 calcium dependent domain containing 5)
- NCOA6 (nuclear receptor coactivator 6)
- PRCC (proline rich mitotic checkpoint control factor)
- RCC1L (RCC1 like)
- PMM2 (phosphomannomutase 2)
- WDR6 (WD repeat domain 6)

Gene set: trichostatin A-1891
